Organism: Homo sapiens
Source: Enrichr library Sciplex Drug Perturbation Signatures 2025
Set type: genes differentially expressed after treatment with a drug or compound
Resource: https://jaspar.elixir.no/

Up-regulated or higher (499):
AAK1, ABCB10, ABCB8, ABCC1, ABCF1, ACTR1A, ACYP2, ADAM17, ADD1, ADGRE5, ADGRV1, ADPGK, AGAP3, AHCTF1, AKAP10, AMBRA1, ANK1, ANKRD11, ANKRD28, ANTXR2, APOOL, ARHGAP11B, ARHGAP21, ARHGAP5, ARID4B,
ARIH1, ARL8B, ARTN, ASCC3, ASPH, ASPM, ASTN2, ASXL1, ATF6, ATG13, ATG5, ATP11A, ATP11C, ATP1B3, ATP5PB, ATP6V0A1, ATP6V1C1, ATP6V1D, BANP, BCORL1, BRI3BP, BTNL9, BUB1, CAMK2G, CAP1,
CAPZB, CASK, CASS4, CCDC134, CCNL1, CCNY, CCT7, CDAN1, CDC16, CDC42BPA, CDCA8, CDK13, CDK19, CDK5RAP2, CENPC, CENPF, CENPP, CEP128, CEP152, CEP162, CEP192, CEP83, CHCHD2, CHPT1, CKAP5,
CLOCK, CLPX, CLYBL, CMC2, CMSS1, CNOT10, CNTN5, COG7, COLGALT1, COMMD1, CORO7-PAM16, CPED1, CPSF4, CPT2, CTR9, CYRIB, DARS1, DBF4B, DCP1A, DCP2, DDX23, DDX6, DENND1B, DIAPH3, DLC1,
DNAJC1, DNAJC6, DPP8, DROSHA, DYNC1I2, DYNC2I1, E2F3, ECD, EDARADD, EFR3A, EGLN1, EIF2AK1, EIF2B3, EIF3A, EIF3E, ELK4, ELP2, ENOX2, EPB41, EPC1, EPS15L1, ERI3, ESYT2, EVL, EXOC2,
EXOSC2, EXPH5, EZH2, FAM117A, FAM13A, FAM193B, FARSA, FBXL13, FBXO22, FBXO28, FBXW11, FHIT, FLNB, FNBP1, FNBP4, FOSL1, FOXO3, FRYL, FTL, GARRE1, GATAD2A, GDNF, GIGYF2, GLG1, GMPR,
GNB4, GNGT1, GNPDA1, GOLGA2, GOLGA3, GOLGA4, GOLPH3, GPHRA, GRAP2, GRB10, GTF2E2, H2AC6, HACD3, HEATR3, HEPH, HERC1, HERC2, HIBADH, HLTF, HMBOX1, HNRNPM, HP1BP3, HSPG2, HSPH1, HUWE1,
IDE, IFRD1, IFT172, IGF2R, IL16, ILRUN, IMMP2L, IMMT, INSIG1, INTS6, INTS8, JADE1, JARID2, JPT1, KANSL1, KCNH2, KCNQ5, KDELR1, KDM4C, KDM6A, KIAA1328, KIAA1958, KIF13A, KIF14, KIF21A,
KIF2A, KIF4A, KMT2C, KMT2D, KMT5B, KPNA2, KPNA4, LARP4, LARP4B, LATS1, LDLR, LETM1, LIN9, LMNA, LMTK2, LONP1, LRCH1, LRRFIP2, LUC7L3, LYPLA1, M6PR, MACC1, MACO1, MANBA, MAP2K1,
MAP3K20, MAP4, MAP4K4, MAPK1, MAPK1IP1L, MAPK8, MAPKAPK2, MARK3, MARK4, MBNL1, MDN1, MED15, MED23, MED4, MIER1, MKI67, MLF1, MLLT10, MPHOSPH9, MPRIP, MRPL42, MSH2, MSH3, MTCL2, MTHFD1L,
MTMR14, MTNAP1, MVD, MYO18B, NASP, NCAPG, NCOA1, NDC1, NDUFV3, NEK7, NEMF, NFIA, NGLY1, NIPBL, NKTR, NMT1, NOL10, NOL9, NPRL3, NR6A1, NRDE2, NSD2, NUCB1, NUCKS1, NUMB,
NUP214, OGDH, OXSR1, P4HA1, PABPC1, PACSIN2, PAFAH1B2, PALS2, PAPOLG, PBRM1, PCM1, PCNT, PCSK6, PDE3B, PDE4D, PDIA3, PDIA4, PFN1, PHACTR2, PHF3, PHIP, PIAS1, PICALM, PIK3CB, PIP4K2A,
PIP4K2B, PJA2, PKN2, PNISR, PNO1, POFUT4, POLA1, POLR2D, POLR3C, PPIL2, PPIL4, PPM1E, PPM1F, PPP1R12B, PPP1R9B, PPP6R2, PPP6R3, PRDX1, PRKACB, PRKCH, PRKRIP1, PRP4K, PRR11, PSMB7, PSMD8,
PSME3IP1, PTGES2, PTK2B, PTRH2, R3HCC1L, R3HDM1, RAB11FIP1, RAB11FIP2, RAB2A, RAB7A, RAB8B, RANBP2, RAP1B, RB1CC1, RBFOX2, RBM23, RBM39, RBPJ, RCOR1, RFX7, RHAG, RICTOR, RILPL1, RIOK1, RNF216,
RNF4, RPL5, RPL6, RPLP1, RPS2, RPS3A, RPS4X, RPS5, RPS6KA5, RPTOR, RRP1B, RSRC1, RSRP1, RTF2, RTN3, RYBP, SAE1, SBNO1, SCAF4, SDHAF3, SEC31A, SEC62, SEC63, SENP6, SERINC1,
SETD1B, SETD2, SFXN5, SH2B3, SHLD2, SIK2, SINHCAF, SLC17A5, SLC23A1, SLC2A3, SLC39A8, SLF2, SLMAP, SMAD5, SMARCC1, SMIM44, SMURF2, SNAP29, SND1, SNTB2, SNX1, SNX6, SOAT2, SORBS1, SORT1,
SOS1, SOX6, SPAG9, SPG7, SPTBN1, SREBF2, SRSF3, SSBP4, SSRP1, ST6GAL1, STAT5B, STAU1, STEAP1B, STIL, STON2, STRN3, STX18, STX8, STXBP4, STXBP5, SUPT6H, SUZ12, SYK, TAB2, TAF15,
TBC1D22A, TBL1X, TCF12, TFB1M, TGFBR3, THOC1, TIMM50, TLK2, TMCO1, TMEM50A, TNIK, TNIP1, TNKS, TOGARAM1, TOP1, TOR1AIP1, TPM4, TPX2, TRIM27, TRIP11, TRIT1, TSC22D2, TTC3, TUG1, TULP4,
TUSC3, UBA2, UBAC2, UBAP2, UBE2D2, UBE2L3, UCK2, UFD1, ULK4, UNKL, URB1, USP20, USP3, USP49, USP54, VCP, VDAC2, VIRMA, VPS13B, VPS41, VTA1, VTI1A, WDR43, WDR70, WEE1,
WSB1, WWP2, XKR3, XPO1, XPO6, XPOT, XPR1, YDJC, YIPF4, YME1L1, YY1, ZBTB35, ZCCHC17, ZCCHC7, ZFAND3, ZFAND6, ZNF280B, ZNF282, ZNF440, ZNF445, ZNF562, ZNF644, ZNF654, ZNF785

Down-regulated or lower (499):
ABCA7, ABCC4, ABHD2, ABHD5, ACACA, ACAD10, ACAP2, ACSS2, ACTN4, ADGRE2, AFF1, AGAP1, AGFG1, AHI1, AIG1, AKAP9, AKIRIN1, AMMECR1, ANGPT1, ANK3, ANKRD17, ANP32A, ANP32B, ANXA7, AOPEP,
AP1G1, AP3B1, ARHGAP15, ARID2, ARID4A, ARL5A, ARL6IP6, ARRB1, ASF1B, ASH1L, ATAD5, ATF7IP2, ATG7, ATL3, ATP2B4, ATP5MC2, ATP6V0A2, ATXN2, BAZ1B, BCAS3, BCL2L1, BCOR, BIRC6, BLTP3A, BLVRB,
BMP2K, BNIP3L, BRAF, BRIP1, BSG, BST2, BTBD1, CALN1, CALU, CAPNS1, CASP8, CASP8AP2, CBFA2T3, CC2D1A, CCDC14, CCDC88A, CCDC91, CCND3, CCNI, CCSER2, CD58, CDCP1, CDYL, CELF1, CEP350,
CERT1, CFAP20DC, CFH, CLIP1, CLIP2, CMBL, CMPK1, CNKSR3, COA1, COPE, COX8A, CTBP2, CTDSPL, CTNNBIP1, CTSC, CTSD, CUL3, CUX1, CYFIP1, DCAF10, DCAF6, DDI2, DDX17, DENND1A, DENND4A,
DHDDS, DHX30, DIDO1, DIP2B, DNAJC5, DNAJC7, DNMT1, DOK7, DSCAM, DST, EEA1, EEF1D, EFTUD2, EHBP1, EIF2AK3, EIF2S2, EIF2S3, EIF3J, EIF4G1, EIF4G3, EIPR1, ELOF1, ELOVL5, ENO1, EPC2,
EPHB4, EPS15, ESRRA, ESYT1, ETF1, EXOC6, EXOSC7, EXT2, FAF2, FAM13B, FAM178B, FANCA, FANCD2, FASTKD1, FBXL17, FBXO46, FBXW7, FBXW8, FCHSD2, FDPS, FER, FGF13, FN1, FOXP1, FRRS1,
FXN, GAB2, GABRE, GALNTL6, GANAB, GAPDH, GAPVD1, GART, GCLM, GDI2, GFM1, GLE1, GLO1, GLS2, GMDS, GNAQ, GOSR1, GPCPD1, GRSF1, GSE1, GSR, GSTCD, GSTK1, GSTP1, GTF2F2,
GTSF1, GYPE, H4C8, HADHA, HBE1, HBG1, HBZ, HDAC7, HEATR5B, HELZ, HEMGN, HIPK2, HIVEP3, HMBS, HNRNPA2B1, HNRNPC, HNRNPU, HPCAL1, HSPA5, HSPD1, ICE2, IGF2BP2, IKBIP, IQGAP1, ITFG2,
JAK1, KAT6A, KDM2B, KIF11, KLHDC10, KLHL22, KMT2A, KNL1, KPNB1, KYAT3, LAPTM5, LARP1, LASP1, LBR, LDHA, LMBR1, LOC112694756, LRBA, LRP8, LRPPRC, LRRC61, LTAP1, LTBP1, LUC7L, LUZP1,
LYRM4, MAML2, MAML3, MAN1A2, MAP2K7, MAP3K2, MAP3K5, MARCHF5, MBD4, MBD5, MCM4, MCU, MED13, MED13L, MEF2A, MEF2C, MEIS2, METTL15, MFSD2B, MICU1, MIDEAS, MON2, MPC1, MTF2, MTREX,
MTRFR, MYO9B, MZF1, NAA25, NARS1, NCAM2, NCOA2, NCOA4, NCOR2, NDUFB9, NDUFS1, NEB, NFATC3, NFE2L2, NFYC, NIBAN1, NOL4L, NOLC1, NPL, NPM1, NR2C2, NR2F6, NR3C1, NRF1, NSD1,
NSMCE2, NSUN2, NT5C2, NUFIP2, NUP133, NUP210, NUP93, NUP98, OCIAD1, OS9, OSBP, OSBPL3, PAFAH1B1, PARP16, PCBP2, PDE7A, PDIA6, PDS5A, PDSS2, PDXDC1, PDZD8, PEX14, PHACTR4, PHF20, PHTF2,
PI4KA, PIAS2, PLCL1, PLEC, PLEKHA5, PLEKHB2, PMEPA1, POFUT1, POLE2, POLR1B, PPIB, PPTC7, PRAME, PRC1, PRKAA1, PRKAR2B, PRKCA, PRKCB, PRKD2, PRMT3, PROC, PRR14L, PRRC2C, PSMB5, PSMD1,
PSMD11, PTPN2, PUM2, PUM3, QRSL1, R3HDM2, RAB27A, RAB3GAP2, RAB6A, RABEPK, RACK1, RAD51B, RAD9A, RALGAPA1, RALGDS, RAN, RBBP4, RBL1, RBM14-RBM4, RBMX, RC3H2, RELN, REPS1, REST, REV1,
REV3L, RFC2, RHOH, RNASE1, RNF138, RNF217, RPL10A, RPL11, RPL12, RPL15, RPL19, RPL28, RPL37A, RPL7L1, RPL8, RPLP0, RPS19, RPS6KC1, RPS8, RSL1D1, RUVBL2, SACK1A, SAMSN1, SATB2, SBF2,
SCART1, SCFD2, SCMH1, SEC24A, SENP5, SEPTIN6, SERPINA2, SETX, SFSWAP, SIK3, SKAP2, SLC13A3, SLC20A2, SLC25A21, SLC25A37, SLC25A42, SLC30A6, SLC35F5, SLC44A5, SLC4A2, SLC6A8, SLC7A11, SLC7A6, SMARCA4, SMC5,
SMG1, SMG6, SMYD3, SNX9, SPATS2, SPG11, SPTLC2, SQLE, SRBD1, SRPK1, SRPK2, SRRM1, SRSF4, SSBP2, SSH2, ST3GAL2, ST3GAL3, STAT5A, STK4, STRBP, SULF2, SUPT3H, SUSD6, SYNJ2, TAC4,
TAGLN2, TANC2, TAPBP, TBC1D8, TBCK, TENM1, TENT2, TESC, TET1, TET3, TFCP2, TFPI, THADA, THUMPD1, THUMPD3, TIAM2, TIMELESS, TIMP1, TKT, TM7SF3, TMBIM6, TMEM117, TMEM245, TMOD3, TMSB10,
TMUB1, TNPO3, TOP2B, TPD52L1, TRAPPC12, TRIM5, TRIP12, TRMU, TRPS1, TUBA1C, TUBB, UBAP2L, UBE2G1, UBE4B, UBXN2A, UQCRC1, USP32, USP47, USP6NL, VCL, VIM, VMP1, VPS13A, VPS13C, VPS13D,
VWA8, WAC, WDR12, WWOX, YTHDC2, YTHDF3, YY1AP1, ZC3H3, ZDHHC17, ZKSCAN1, ZMIZ1, ZMPSTE24, ZMYND8, ZNF106, ZNF207, ZNF215, ZNF398, ZNF609, ZNF621, ZNF846, ZRANB2, ZSCAN5A, ZYG11A, ZYG11B

Gene list: K562 LINIFANIB 10NM 24H
